# CPC019 A549 24H-BRD-K85818861-10.0

Organism: Homo sapiens
Source: Enrichr library LINCS L1000 Chem Pert
Set type: genes differentially expressed after treatment with a drug or compound
Resource: https://clue.io/

Up-regulated or higher (53):
- ABCA6 (ATP binding cassette subfamily A member 6)
- ADAM10 (ADAM metallopeptidase domain 10)
- AK2 (adenylate kinase 2)
- ALDH3A2 (aldehyde dehydrogenase 3 family member A2)
- ALG8 (ALG8 alpha-1,3-glucosyltransferase)
- ARTN (artemin)
- ATRAID (all-trans retinoic acid induced differentiation factor)
- BATF (basic leucine zipper ATF-like transcription factor)
- CACYBP (calcyclin binding protein)
- CAPG (capping actin protein, gelsolin like)
- CBFA2T2 (CBFA2/RUNX1 partner transcriptional co-repressor 2)
- CBLB (Cbl proto-oncogene B)
- CD40 (CD40 molecule)
- CD44 (CD44 molecule (IN blood group))
- CDC20 (cell division cycle 20)
- CDC40 (cell division cycle 40)
- CDH3 (cadherin 3)
- CEP68 (centrosomal protein 68)
- CEP72 (centrosomal protein 72)
- CHRDL1 (chordin like 1)
- CLCNKB (chloride voltage-gated channel Kb)
- CLDN18 (claudin 18)
- CLPX (caseinolytic mitochondrial matrix peptidase chaperone subunit X)
- CLU (clusterin)
- COPZ2 (coat protein complex I subunit zeta 2)
- CYP2J2 (cytochrome P450 family 2 subfamily J member 2)
- CYP2R1 (cytochrome P450 family 2 subfamily R member 1)
- DEFB1 (defensin beta 1)
- DOCK9 (dedicator of cytokinesis 9)
- DSG2 (desmoglein 2)
- ENDOU (endonuclease, poly(U) specific)
- ENSA (endosulfine alpha)
- EP400 (E1A binding protein p400)
- EPN2 (epsin 2)
- ESYT1 (extended synaptotagmin 1)
- ETAA1 (ETAA1 activator of ATR kinase)
- FRMPD1 (FERM and PDZ domain containing 1)
- GNB5 (G protein subunit beta 5)
- GOLGA2 (golgin A2)
- HDC (histidine decarboxylase)
- HECW1 (HECT, C2 and WW domain containing E3 ubiquitin protein ligase 1)
- HOMER2 (homer scaffold protein 2)
- IKZF1 (IKAROS family zinc finger 1)
- KCNK10 (potassium two pore domain channel subfamily K member 10)
- MIA2 (MIA SH3 domain ER export factor 2)
- NAXD (NAD(P)HX dehydratase)
- NOTCH1 (notch receptor 1)
- PKP3 (plakophilin 3)
- RTN3 (reticulon 3)
- SIRT3 (sirtuin 3)
- TATDN2 (TatD DNase domain containing 2)
- ULK2 (unc-51 like autophagy activating kinase 2)
- XPNPEP2 (X-prolyl aminopeptidase 2)

Down-regulated or lower (31):
GAPDH, CD81, BBS7, ARHGAP25, EP300, FHL1, TP53BP1, ERG, IL1B, RAB31, GATA3, CUL9, CHD7, ZMIZ1, ABCG1, ANKRD12, DPY19L2P2, SLC19A4P, RB1, RFC2, VPS28, CELA2B, EML3, CLN3, BSPRY,
ADAMTS2, ATP2B2, CCDC81, PPP1R17, HFE, TMEM109
